Organism: Homo sapiens
Source: Enrichr library LINCS L1000 Chem Pert
Set type: genes differentially expressed after treatment with a drug or compound
Resource: https://clue.io/

Up-regulated or higher (106):
- ADGRE5 (adhesion G protein-coupled receptor E5)
- ADIRF (adipogenesis regulatory factor)
- AHNAK2 (AHNAK nucleoprotein 2)
- ANKRD36B (ankyrin repeat domain 36B)
- ANXA4 (annexin A4)
- ASS1 (argininosuccinate synthase 1)
- CAMLG (calcium modulating ligand)
- CCN3 (cellular communication network factor 3)
- CCND1 (cyclin D1)
- CCND2 (cyclin D2)
- CCNG2 (cyclin G2)
- CDC25B (cell division cycle 25B)
- CDC42EP3 (CDC42 effector protein 3)
- CHN2 (chimerin 2)
- CIRBP (cold inducible RNA binding protein)
- CLEC2B (C-type lectin domain family 2 member B)
- CTSK (cathepsin K)
- CXADR (CXADR cell adhesion molecule)
- DKK1 (dickkopf Wnt signaling pathway inhibitor 1)
- DKK3 (dickkopf Wnt signaling pathway inhibitor 3)
- DLK1 (delta like non-canonical Notch ligand 1)
- DNAJC6 (DnaJ heat shock protein family (Hsp40) member C6)
- DSP (desmoplakin)
- EGR1 (early growth response 1)
- EGR2 (early growth response 2)
- EGR3 (early growth response 3)
- EIF1 (eukaryotic translation initiation factor 1)
- EIF3D (eukaryotic translation initiation factor 3 subunit D)
- EMP1 (epithelial membrane protein 1)
- ENC1 (ectodermal-neural cortex 1)
- EVI2A (ecotropic viral integration site 2A)
- F13A1 (coagulation factor XIII A chain)
- F2R (coagulation factor II thrombin receptor)
- FGF13 (fibroblast growth factor 13)
- FN1 (fibronectin 1)
- FNBP1 (formin binding protein 1)
- FOSB (FosB proto-oncogene, AP-1 transcription factor subunit)
- GAB2 (GRB2 associated binding protein 2)
- GABRP (gamma-aminobutyric acid type A receptor subunit pi)
- GAS6 (growth arrest specific 6)
- GNAI1 (G protein subunit alpha i1)
- GPRC5B (G protein-coupled receptor class C group 5 member B)
- H2AC25 (H2A clustered histone 25)
- HDAC6 (histone deacetylase 6)
- HDAC9 (histone deacetylase 9)
- HEPH (hephaestin)
- HMGA2 (high mobility group AT-hook 2)
- HOMER3 (homer scaffold protein 3)
- HOXD1 (homeobox D1)
- HSD17B2 (hydroxysteroid 17-beta dehydrogenase 2)
- HSP90AB1 (heat shock protein 90 alpha family class B member 1)
- IGBP1 (immunoglobulin binding protein 1)
- IGFBP1 (insulin like growth factor binding protein 1)
- INAVA (innate immunity activator)
- IRS2 (insulin receptor substrate 2)
- ITGBL1 (integrin subunit beta like 1)
- ITPR3 (inositol 1,4,5-trisphosphate receptor type 3)
- KLF6 (KLF transcription factor 6)
- KLHL21 (kelch like family member 21)
- LAMC2 (laminin subunit gamma 2)
- LEPR (leptin receptor)
- LPAR6 (lysophosphatidic acid receptor 6)
- MAFF (MAF bZIP transcription factor F)
- MCL1 (MCL1 apoptosis regulator, BCL2 family member)
- MNT (MAX network transcriptional repressor)
- MTMR11 (myotubularin related protein 11)
- N4BP2L1 (NEDD4 binding protein 2 like 1)
- NPC1 (NPC intracellular cholesterol transporter 1)
- NPTX2 (neuronal pentraxin 2)
- NR4A2 (nuclear receptor subfamily 4 group A member 2)
- NT5E (5'-nucleotidase ecto)
- OSBPL3 (oxysterol binding protein like 3)
- PEG3 (paternally expressed 3)
- PERP (p53 apoptosis effector related to PMP22)
- PIEZO1 (piezo type mechanosensitive ion channel component 1 (Er blood group))
- PILRB (paired immunoglobin like type 2 receptor beta)
- PLIN2 (perilipin 2)
- PRKAG2 (protein kinase AMP-activated non-catalytic subunit gamma 2)
- PTPRK (protein tyrosine phosphatase receptor type K)
- RALGDS (ral guanine nucleotide dissociation stimulator)
- RANBP2 (RAN binding protein 2)
- RAPGEF2 (Rap guanine nucleotide exchange factor 2)
- RGS10 (regulator of G protein signaling 10)
- RHOBTB3 (Rho related BTB domain containing 3)
- RPS11 (ribosomal protein S11)
- RRAGD (Ras related GTP binding D)
- SELENOP (selenoprotein P)
- SLC25A6 (solute carrier family 25 member 6)
- SOX4 (SRY-box transcription factor 4)
- SPSB3 (splA/ryanodine receptor domain and SOCS box containing 3)
- ST18 (ST18 C2H2C-type zinc finger transcription factor)
- STAP2 (signal transducing adaptor family member 2)
- STX1A (syntaxin 1A)
- SULT1C2 (sulfotransferase family 1C member 2)
- TLE1 (TLE family member 1, transcriptional corepressor)
- TLR4 (toll like receptor 4)
- TM4SF1 (transmembrane 4 L six family member 1)
- TPP1 (tripeptidyl peptidase 1)
- TRAK2 (trafficking kinesin protein 2)
- TTC3 (tetratricopeptide repeat domain 3)
- TUT7 (terminal uridylyl transferase 7)
- VAT1 (vesicle amine transport 1)
- VCAN (versican)
- VNN1 (vanin 1)
- ZNF277 (zinc finger protein 277)
- ZNF292 (zinc finger protein 292)

Down-regulated or lower (96):
MLLT11, NUP98, FAS, STAT1, SEL1L3, TUBG1, RIT1, SLC7A11, SFTPB, PGC, IGKC, CYB5A, DHCR24, CD320, NME1, PHGDH, DDIT4, PCP4, SNRNP25, OPN3, POLE2, ALDH2, PGAM1, MSMO1, PCDH9,
EDEM1, FABP5, PLOD2, PDIA6, CDC25A, ASNS, GINS1, TMEM47, WFDC2, CLU, DCXR, ALDH1A1, CDC6, FKBP14, ITGAE, HSPA5, MTHFD2, FEN1, SQLE, SLPI, TIMELESS, RGS1, MCM5, TCL1A, ACAT2,
PDIA4, SKP2, FOLR1, CTSZ, SDF2L1, LRRC59, DTL, RANBP1, MCM3, CTSC, ICMT, PCNA, MLEC, TFRC, RAB5IF, ALDH3A1, ASPH, BASP1, ID1, RFC2, PPP1R3C, IGFBP5, RPN2, MARS1, CA12,
CCND3, YARS1, RFC3, PYCR1, PITX1, AKR1B10, CFH, SLC1A4, TNNC1, HMGCS1, MYCBP, CDK2, AARS1, PALLD, BNIP3, IGFBP2, LYZ, CLIC3, GSTM3, EIF4EBP1, WARS1

Gene set: LJP006 HS578T 24H-AZD-8055-1.11
